Promethazine
Homo sapiens, Enrichr library LINCS L1000 Chem Pert Consensus Sigs

Set type: genes differentially expressed after treatment with a drug or compound
Resource: https://maayanlab.cloud/sigcom-lincs/#/Download

Up-regulated or higher (243):
ABCA8, ABLIM1, ACTN1, ACTR3B, AHNAK, AK4, AKR1B10, ALCAM, ALDH1A1, AMD1, AREG, ARL6IP1, ARPP19, ATP1A1, ATXN1, BAZ1A, BID, BST2, C1R, C3, CALML5, CCNB1, CCNB2, CCND1, CD14,
CD200, CD36, CD93, CDC20, CDH1, CDK4, CEBPB, CENPF, CFI, CHI3L1, CHST15, CKS2, CLTB, CNN3, COL15A1, COL1A2, COL4A2, COX7A1, CSGALNACT1, CTPS1, CYP51A1, DACT1, DAPK1, DCT, DDX10,
DGKZ, DHCR7, DLK1, DNAJB6, DNAJC2, DST, EFNB2, EGFR, EGR3, EIF2S3, EIF4G1, EIF5A, EMILIN1, ENC1, EPB41L4B, EPCAM, EXOSC4, F5, FABP4, FABP5, FADS1, FADS2, FAIM, FAM111A, FDPS,
FGL2, FKBP5, GAR1, GASK1B, GLIPR1, GOLGA8A, GPC3, GPRC5B, GPX7, GRB14, GREB1, GSPT1, GSTK1, HMGA2, HMGCS1, HNRNPA2B1, HNRNPAB, HOMER1, HOXA5, HSPA1A, HSPH1, ID4, IGFBP5, INHBA, INHBB,
IRS2, ITFG1, ITGA6, JCHAIN, KANK1, KAZN, KLK10, KLK11, KMO, KPNA2, KRT81, LAMC2, LAMP5, LANCL2, LCN2, LDLR, LGR5, LMO2, LPL, LSM7, LTF, LXN, LYZ, MAF, MAFB,
MAP4K4, MFAP2, MGLL, MGP, MICAL2, MMP7, MPHOSPH8, MSL1, MSMO1, MTUS1, MX1, MYH10, MYO10, MYO5C, NAA15, NADK, NCALD, NDP, NFIB, NMI, NMU, NOP16, NOP56, NPY1R, NR2F2,
NR4A1, NRCAM, NREP, NRP1, NT5E, NUDT9, OBSL1, OPN3, PALMD, PDE4B, PDLIM4, PDZK1IP1, PDZRN3, PEBP1, PEG3, PHLDA2, PI3, PLAT, PLBD1, PLK1, PLK2, PMEPA1, POLE2, POLR3E, PON2,
POSTN, POU2AF1, PRKAR2B, PRMT1, PSD3, PUM3, RASA1, RBP1, RELN, RGS4, RHOBTB3, RIPK2, RNASET2, RRP1B, RRP8, RRS1, RTL8C, RUFY3, S100A7, S100A8, SCD, SCG5, SERPINA1, SERPINB9, SFRP1,
SFRP4, SLC16A1, SLC19A1, SLC2A10, SLPI, SMAD1, SOBP, SOX11, SOX9, SPARC, SPP1, SQLE, SRM, SSBP1, ST7, STAR, STEAP3, SYNCRIP, TACSTD2, TAGLN2, TARBP1, TBC1D9B, TCF4, TFRC, TGFBI,
TLE1, TLR4, TM4SF1, TMC5, TMX4, TNFRSF12A, TNIP1, TPPP3, TRAPPC3, TSPAN8, TSPYL5, TUBD1, UBAP2, UBE2E3, USP13, USP7, ZBTB35, ZFP36L2

Down-regulated or lower (240):
AAMDC, ACOT13, ACTG2, ACTR10, ADA, ADIRF, ADRB2, AIP, AKR1C1, AKR1C2, AKR1C3, AKTIP, ALAS1, ALG8, ALOX15B, ANXA9, APOBEC3G, ARFGAP3, ARG2, ARHGAP29, ARHGEF2, ASCL1, ASMTL, ASNS, ASPA,
ASS1, ATF3, ATF4, ATG14, ATP11B, AZI2, BBOX1, BCAM, BHMT, BLNK, BTG2, BTG3, CALCOCO2, CBS, CCN1, CCNG2, CCR7, CD2, CD84, CDKN1A, CEACAM6, CFD, CGA, CGRRF1, CHAC1,
CHIC2, CITED2, CLCA4, CLIC4, CLNS1A, CNPY3, COL4A6, COMMD8, COPS7A, CORO1B, COX7A2, CRABP2, CSRP2, CTH, CXADR, CYB5A, CYP1A2, CYP2J2, CYP4B1, DDIT4, DHRS2, DHRS9, DIPK1A, DNAJC12, DYNLT1,
EAF2, EDEM1, EIF1AY, ENPP2, ENPP4, EPB41L3, ESRP1, FBN2, FLOT1, FOXA1, FOXF1, FPGS, FSD1, GAB2, GABARAPL1, GADD45A, GDF15, GLDC, GLO1, GLRX, GNAL, GNE, GOT1, GSS, GSTA1,
GTPBP2, HACD1, HBS1L, HERC5, HMOX1, HPGD, HPSE, IDH1, IDO1, IFIT1, IFNAR1, IGFBP2, IKZF1, IMPA2, INA, IRF9, IRX5, ITGAE, KCNJ15, KCNMB1, KCNS3, KDM3A, KDM5D, LAMP3, LAPTM4B,
LHPP, LPAR1, MAOA, MAP7, MCF2L, ME2, MEA1, MGST3, MICALL1, MICB, MKNK1, MME, MNAT1, MRPL13, MRPL49, MRPS2, MSMB, MT1M, MTCH1, MXRA7, MYL12B, NAT1, NDRG1, NEFH, NIT1,
NMRK1, NQO1, NRIP3, NXN, NXT2, OLR1, OSBPL1A, P2RX5, P4HA1, PAK1, PCK2, PCSK1, PDGFRA, PELI2, PER3, PEX19, PFKP, PFN2, PGAM1, PIGA, PKM, PLEKHF2, PLPP1, PMM1, POPDC3,
PPL, PPP2R2B, PPP2R5E, PROCR, PRPF18, PSAT1, PSTPIP2, PTER, PTGIS, PTN, RAD17, RADX, RASGRP2, RBKS, RCAN1, RHOH, RIMS3, RIOK3, RP2, RPA3, RSF1, SALL2, SCGB1A1, SDS, SEC61A2,
SELENBP1, SERPINI1, SGPL1, SLC15A2, SLC17A3, SLC1A5, SLC2A5, SLC38A2, SLC4A7, SLC7A11, SMPDL3A, SNCG, SNX11, SNX24, SPART, SPRED2, SQSTM1, SRR, SSH3, STC2, STK26, TCP11L1, TGIF1, TMEM14A, TNNT1,
TRIM13, TSC22D3, TUBB2B, TUFT1, TXNDC9, UPK1A, VAMP1, VAT1, VEGFA, WBP2, XYLT1, YPEL5, YWHAE, ZNF395, ZNF468
